Organism: Mus musculus
Source: KEA3, kinase perturbations GEO library
Content: genes that change after a single kinase is perturbed (GEO study)

Genes (378):
1110018F16Rik, 1110038B12Rik, 1500002F19Rik, 1700012D01Rik, 1700023H06Rik, Chaserr, 2210418O10Rik, 2310040G07Rik, Borcs6, 2500002B13Rik, Mir100hg, Zfp979, 2610319H10Rik, 2810021J22Rik, 2900009J20Rik, 3110040M04Rik, 3300002P09Rik, Zfp626, 5330406M23Rik, 5830408B19Rik, 6030451C04Rik, 9130004J05Rik, 9230108I15Rik, A130040M12Rik, A430102J17Rik,
A730054J21Rik, A930035D04Rik, Abhd17c, Abhd3, Ablim3, Abra, Adcy7, Aff2, Ahnak, Ahrr, AI256396, AI413582, AI426330, Akap12, Alad, Aldh18a1, Aldh1b1, Alpk3, Alyref2, Amacr, Ampd2, Ankrd16, Antxr1, Anxa11, Anxa4,
Aplnr, Aqp1, Arap1, Arrb1, Arrb2, Arrdc3, Atf3, Atf5, Atg10, Atosa, B3galt2, Bambi, BB166591, Bcl6, Bex1, C1qtnf3, Tmem250, Canx, Card6, Casp8ap2, Casq1, Ccdc122, Ccdc85b, Ccn1, Ccn2,
Ccnd1, Cd163, Cdh5, Cep170b, Chac1, Chtf8, Ciart, Cited2, Ckap4, Ckb, Clec2d, Cln6, Col11a1, Col4a4, Comtd1, Crebbp, Csgalnact2, Ctla2b, Ctnnbip1, Cul5, Cyb5r1, Ilrun, D530037H12Rik, Eprn, Uprt,
D830026I12Rik, D9Ertd256e, Dcaf13, Ddah1, Ddit4, Dhrs3, Dis3, Dmpk, Dmxl1, Dmxl2, Dnajb14, Dnajc25, Dnase2a, Dnm3os, Dtx3l, Dusp3, Dusp6, Ecscr, Eef1akmt2, Efemp1, Egln3, Egr1, Ehbp1, Eml2, Endod1,
Enpep, Erap1, Evi5, Fam107a, Fbxo32, Fcna, Fnip2, Fubp3, Fyn, G3bp1, Gars1, Gas2l3, Gbp3, Gde1, Gdpd3, Gga2, Glrx2, Gm14288, Gm14326, Gm14399, Gm14419, Gm14434, Gm2897, Gm3373, Gpr153,
Bhlhb9, Gpsm3, Gramd4, Gsg1l, Hacd4, Hectd1, Hecw2, Heg1, Hexb, Hint2, Hmcn1, Hnrnpl, Hpgd, Hsd17b12, Hsd17b8, Hspa12b, Hspa2, Ift122, Igfbp3, Insig1, Irf2, Itpripl2, Junb, Kcnj14, Kcnk2,
Kcnt2, Kdelr1, Kif13a, Kif1c, Kif26b, Klf15, Klf6, Klhl2, Klhl41, Klk8, L2hgdh, Lacc1, Ldb2, Ldlrad3, Leng8, Leo1, Lilrb4a, Lipo1, LOC106740, Loxl3, Lrp11, Lrp5, Lrrc8a, Lyrm4, Lyve1,
Man1b1, Manba, Map2k6, Map4k4, Mapre3, Marf1, Max, Mbip, Mcf2l, Mcm3ap, Me3, Mettl14, Midn, Mlh3, Mndal, Morc2a, Ms4a6b, Msantd2, Msh6, Muc15, Mul1, Myc, Myh7b, Myh9, Myl1,
Mylk4, Myrip, Nab2, Naglu, Napepld, Nbea, Ndrg4, Neat1, Nfil3, Nhlrc3, Nipsnap3b, Npm3-ps1, Npr3, Nr1d1, Ntn4, Nudt12, Ofd1, Optn, P4ha2, Pabpn1, Pacrgl, Pacs2, Paip1, Pald1, Pakap,
Pam, Parp3, Parp4, Pcdh1, Pdcd4, Pdcd7, Pde5a, Pdgfc, Pdp1, Per1, Pfn1, Pgrmc1, Pik3ca, Pisd-ps1, Pitpnc1, Pkd1, Pkn1, Pla2g5, Plekhj1, Pltp, Podxl2, Pou3f1, Ppm1h, Ppwd1, Prelid3b,
Prkd1, Prnd, Psmb2, Ptpn21, Pwwp3b, Pxdn, Pygl, Qser1, Rab5c, Rasgef1b, Rbms2, Rbmxl2, Rdh13, Relb, Rgp1, Rhox5, Rida, Rnu7, Rps6ka1, Rrn3, S100a8, S100a9, Sap30, Scara3, Selenow,
Sfrp2, Shroom4, Sirt1, Slc16a2, Slc17a7, Slc35c1, Slc39a1, Slc39a7, Slc4a2, Slf2, Slitrk4, Smad1, Smarca1, Smarcc2, Smco4, Smg1, Sncg, Snord104, Sod1, Sox13, Sp3, Spr, Sprr1a, Spry1, Srpx2,
Srrm2, Srrt, Stard10, Sumf1, Tamm41, Tanc2, Tdp2, Tgfbi, Thrap3, Timp4, Tmbim1, Tmcc2, Tmem14a, Tmem160, Tnxb, Trim3, Trim32, Tspan12, Tstd2, Ttll7, Ttn, Tubb2b, Tubgcp3, Ube2q2, Ubtd2,
Ubxn2a, Uchl1, Upf3b, Vapb, Vat1, Vps33b, Vsig4, Wif1, Wnk1, Wtap, Yars2, Zbtb18, Zfp110, Zfp119a, Zfp119b, Zfp217, Zfp36, Zfp458, Zfp58, Zfp652, Zfp704, Zfp810, Zfp931, Zfp946, Zfp9,
Zfp326, Zfp423, Znhit6

Set: PRKCZ KO MOUSE GSE29145 SAMPLE 1093
